# RYR2

Organism: Homo sapiens
Source: Harmonizome dataset LINCS L1000 CMAP CRISPR Knockout Consensus Signatures
Set type: gene perturbation
Association: gene-gene associations by differential expression of gene A following perturbation of gene B
Measurement: gene expression by L1000 assay

ryanodine receptor 2 (cardiac). This gene encodes a ryanodine receptor found in cardiac muscle sarcoplasmic reticulum. The encoded protein is one of the components of a calcium channel, composed of a tetramer of the ryanodine receptor proteins and a tetramer of FK506 binding protein 1B proteins, that supplies calcium to cardiac muscle. Mutations in this gene are associated with stress-induced polymorphic ventricular tachycardia and arrhythmogenic right ventricular dysplasia. [provided by RefSeq, Jul 2008] (NCBI Entrez Gene Database, 6262)

Increased expression (249):
SRPX, NID1, ADI1, S100P, NEFH, TMSB15A, DNAJA3, LAMP5, ANPEP, PEG3, MDK, BID, SOX11, COL6A1, SFRP1, CALML5, COL15A1, JCHAIN, LUM, KYNU, CXCL12, RPS6KA2, RGS1, ISG15, CLC,
APOB, PITX3, EGR2, DEGS1, MAGEA3, LGALS3BP, MAF, NIBAN1, CAV1, NVL, CA2, DHCR24, EIF5A, IFI6, CCNE2, OSR2, MGLL, ADO, IFI44, LPAR1, MEIS2, PIP4K2A, EPHX1, LAMA4, COL9A3,
HLA-DQA1, FEZ1, SEMA3C, PDPK1, SLIT2, ABCA8, SNAP25, DLK1, ITPRID2, ZIC1, DCLK1, AKR7A2, RNF144A, REEP1, BEX1, COL6A2, HEY1, GSTM3, CCR7, ARID4A, MLPH, CPOX, WNT5A, EEF1A2, GPX4,
PDZRN3, KAZN, KIF2C, ZNF512B, AFP, SEMA3B, GULP1, ST18, FNBP1, ADAT1, LRRN3, TFAP2C, HOXB2, PALMD, SRGN, RTN1, CYBRD1, ARNT2, COL6A3, TFDP1, MFAP2, PYGB, ZW10, FGG, PMP22,
LTBP2, AHR, CD93, HOMER2, DHRS3, MSLN, IGSF3, SPARC, ELOVL5, CDC42, PER3, ROBO1, DHDDS, PIEZO2, FST, EMP2, PENK, TBC1D8, NRN1, SYBU, INSM1, MUC16, FASN, ARHGEF4, SLCO3A1,
LCP1, HOXB6, APOD, LRIG1, C14orf132, CCNB2, CPS1, AOC3, A2M, SCG5, NUTF2, ZEB1, DAG1, PRDX2, RER1, GRB7, AHSG, PDGFC, ORM1, SERPINA3, DDR2, GOLM1, TENT5A, EPRS1, EPS8,
SERINC5, NID2, TPPP3, NPY1R, SLPI, MAGEA12, DCN, GNG5, HLA-DPA1, SELL, LY6E, ITIH5, MEN1, LEF1, STMN2, SEZ6L2, LDOC1, NCAM1, C1orf115, MS4A3, CSF2RB, CARS2, FSCN1, CLIC5, MSX1,
NR2F2, CTDSPL, PLAT, C1orf54, VCL, CAMK2N1, SDF4, NCAPD3, COL4A5, IFI44L, OXA1L, TSPAN15, ATG4B, LEPR, GREB1, ANO1, ESPL1, CHP1, P4HB, VPS37C, EMILIN1, GNAS, ACOX2, DLX2, EML1,
RGS3, STK39, GPC3, MRPL20, GPR183, WWTR1, ACD, DPYD, CCP110, APOA1, MCM2, RAB33A, QKI, PBX3, CYB5R2, DSN1, PCOLCE, AKR1C2, MSMB, RNH1, PTN, KCNG1, ERLIN1, XPNPEP1, FN1,
ALDH1A2, RAB38, KIF20A, ATAD2, NADK, ACP3, POPDC3, MBNL1, HSPG2, ENPP2, SLC6A14, ICAM2, RRP12, SOBP, TNS1, HAL, PPIC, PPP3CA, MOXD1, NXF3, NELL1, PLOD1, MX1, PRIM1

Decreased expression (249):
MAP7 IKZF1 S100A2 NFKBIE ALDH1A1 MMP12 SEL1L3 KRT6A GALNT3 IKBKE TXNIP COL11A1 GSAP ADM BBOX1 KCNJ16 KRAS LGALS4 NPR3 MMP9 ITGA6 MBL2 LYN GCH1 GPX2
TXNDC9 TGIF1 TNFSF10 HSPA2 TMEM176B H2BC5 S100A8 OLFM1 ELL2 RAB11FIP1 SLC17A3 H2BC12 DMTF1 DSG3 BTG2 ZNF395 KRT19 FAM30A AMACR PAK1 CRYAB GBP2 GATA6 PRR7 RXYLT1
KRT18 SERPINB5 GZMA IL32 H1-2 BTF3P11 LRRC59 AKR1B10 LASP1 SPINK4 NMRK1 TMEM176A DUSP14 SPRR3 TUFT1 HMGB1 H2AC8 KCNJ15 TGFBR2 CXCL11 LBH PAWR BHMT SH3TC1 TRIM38
CAPG SYNE1 SLC38A1 PYCARD LIPG H2BC9 CST1 ENC1 SELENOP ATP6V1B2 MMP7 PLS1 PDK4 MGAT2 HIPK3 PERP CDKN2A CCNA2 ECM1 MTCL1 CXCL10 KRT13 GAL GSTT1 RHOB
ZNF195 IDO1 MEF2C HOXC10 TFF3 PDZK1IP1 FRS2 CGRRF1 YPEL5 IGFBP4 RGS13 KLF2 ACOT13 FGD6 CTSK SPRR1B SLAMF7 TRIM22 SATB2 ABCB1 GPI OSBPL10 SAT1 CALB1 BHMT2
GALNT14 CXCL5 CD59 CD81 TNFAIP6 RIT1 RHOH GNA13 ANKRD36 DLG1 ASXL2 ISG20 NFE2L3 CCDC88A RC3H2 HMGCS2 TENM1 RCHY1 NRXN2 NAPG HMGCS1 TSPAN6 FABP5 TUSC3 HSPA14
ENPEP H2AZ2 CMAHP CCN2 EGLN1 CITED2 STX3 ALDH8A1 HDDC2 FLI1 SPRR2B CD79B TBL1XR1 CKS2 OGT TMPRSS11E RSRC2 PRKD2 LRRC37A4P EHF CRHBP EPCAM SCAF11 TLE5 SPINT2
ZBED2 VOPP1 CP PIK3CA SLC39A8 PTPN4 MSRB2 PTPRD B3GNT2 CXCL9 SLC2A3 HMOX1 CA11 SH2D2A PLCB4 PTK2 TNNT1 CYP27B1 FOXA2 OGA AEBP1 LINC00623 JUP FBXL5 CASP10
FABP7 SIK1 NOX1 OPCML KLF10 REG1A CD9 SLC44A4 RABGAP1L BAMBI ALDH3A1 AKAP13 DSP KANSL1L FGFBP1 F2RL1 MSN INHBA KPNA4 DNAJB9 ABHD17B CLCN3 VAMP2 COXFA4L2 ZNF165
NMD3 SLC1A3 YES1 RAB15 RAPGEF2 SCN3A COPS7A CTSB KRT15 PTER EZR SGPP1 DKFZP586I1420 RALA F12 ZSCAN18 ANGPTL4 TRAPPC8 CCT2 BAZ2B INPP5D EDNRB MXRA7 TNS3

Link: https://ncbi.nlm.nih.gov/gene/6262
